# OM-137

Organism: Homo sapiens
Source: Enrichr library LINCS L1000 Chem Pert Consensus Sigs
Set type: genes differentially expressed after treatment with a drug or compound
Resource: https://maayanlab.cloud/sigcom-lincs/#/Download

Up-regulated or higher (247):
ABL1, ABLIM1, ACKR3, ADD3, ADGRG6, ADH5, ADIRF, AFP, AGPAT5, AKAP1, AKR1B10, AKR1C1, AKR1C3, ALDH1A1, AMIGO2, ARL6IP1, ASB13, ASH2L, ASPN, ATP1A2, AVPI1, BANK1, BASP1, BBS4, BEND5,
BIK, BMP4, BPHL, BTBD3, C1QTNF3, CAB39, CADPS2, CANT1, CAV1, CBFB, CBY1, CCDC28A, CCK, CCL8, CCNB1, CCND2, CD27, CD302, CDC25B, CDO1, CEACAM5, CELF1, CETN2, CFH, CHN1,
CIAO3, CILP, COL21A1, COL4A6, COL5A2, CPE, CPS1, CROT, CSF2RB, CSGALNACT1, CST3, CTBP2, CTSA, CTSE, CYP26B1, CYP4B1, DCPH1, DIDO1, DIO2, DLG5, DPYSL3, DRC9, DUOX2, EAF2, ECM2,
EGLN3, EIF5A, ELOVL2, ERBB2, FAM169A, FDXR, FEM1B, FGF13, FGFR1, FGFR3, FILIP1L, FKBP5, FLRT2, FMO5, FOXO1, FUCA1, FZD5, GAS1, GBP2, GCHFR, GDF3, GJA1, GNA14, GPC3, GPX2,
GRAMD1C, GRAMD2B, GZMK, HDAC4, HEPH, HEY2, HHEX, HLA-DOB, HLA-DQA1, HMGN2, HNMT, HSD17B4, ID1, ID3, IFNGR1, IFRD2, IFT27, IL1R1, IL6R, IMPA1, INPP5F, ITGA8, ITGAV, KIAA0753, KIF5C,
KYNU, L1TD1, LAIR2, LEPROT, LIN28A, LITAF, LPP, LRP4, LRRC1, LYN, MAF, MAPK10, MAPK13, MCOLN1, MDK, MEF2C, MERTK, MMP1, MMP10, MNS1, MRPL49, MRPS7, MTUS1, MYBPC1, NANOG,
NAP1L2, NAP1L3, NAT1, NDUFB5, NELL1, NID1, NR1H3, NR3C2, NRN1, NUCKS1, NUP85, OGN, OLFM1, P2RY14, PACSIN2, PARK7, PARM1, PBX1, PBXIP1, PCMTD2, PCSK5, PDGFD, PEX11A, PID1, PIK3CA,
PIK3IP1, PIPOX, PIR, PLA2G7, PLEKHA5, PLN, PLPP1, PLSCR1, PRKACB, PRUNE1, PSD3, PTPRZ1, PVALB, QPCT, RAMP1, RASL11B, RNF167, ROBO1, RPS4Y1, RUNX1T1, S100P, SAT1, SDC2, SELENOP, SEPHS1,
SERPINB6, SERPINB9, SERPINF1, SHC1, SLC27A2, SLC35A5, SLC38A1, SMAD1, SNRNP25, SPAG16, SPON1, SRPX, STAG3, STAP2, STOM, SWAP70, SYNE1, TBX3, TCFL5, TERF1, TGFBI, TIMM22, TMEM223, TMEM47, TMT1A,
TOB1, TRIM2, TSPAN7, TUBB2A, TWIST1, TXNIP, UPK1B, VCL, VPS35, VSNL1, WBP1L, WEE1, XPNPEP1, YWHAB, ZBTB16, ZBTB18, ZBTB38, ZDHHC14, ZHX2, ZNF232, ZNF266, ZNF589

Down-regulated or lower (246):
AACS, ABCC4, ACSL1, ADAM10, ADAMTS1, ADCY7, AGAP1, AHSP, AKAP8L, AKAP9, ALOX5AP, ARHGAP22, ARMCX2, ASNS, ASS1, ATP2C1, AZGP1, BEX3, BEX4, C1QA, C1QB, C3, CA12, CALML3, CAPG,
CAPN2, CAVIN3, CBLL1, CD55, CDC20, CDC42EP3, CDH6, CDK18, CEACAM1, CELSR2, CFB, CHI3L1, CLDN3, COG5, COXFA4L2, CRABP2, CRISP3, CRYAB, CTSZ, CX3CR1, CXCL8, CYP1B1, CYTIP, DBN1, DEFB1,
DKK1, DLD, DNAJB9, DNAJC2, DOCK10, DPYD, DSP, DUSP2, DUSP5, EGR2, EGR3, EHF, ELF5, ENC1, ENG, EPHX1, EREG, EXT1, FABP5, FCGR2B, FCN1, FKBP11, FOLR1, FOSL1, FSD1,
FXYD5, FZD2, G0S2, GAB2, GALNT6, GAPDH, GNA15, GNAS, GNB2, GOLT1B, GPER1, HAS2, HBD, HBEGF, HK2, HMGCS1, HMOX1, HP, HSPA6, HSPB8, IER5, IFI30, IFITM1, IFITM2, IFITM3,
IFRD1, IGF2BP3, IL6, INHBA, ITGA4, ITGAM, ITGB2, IVNS1ABP, JCHAIN, KDELR3, KLK11, KLK5, KLK6, KRT1, KRT14, KRT15, KRT16, KRT23, KRT5, LAPTM5, LAT2, LCN2, LIF, LMAN1, LPIN1,
LRP5, LRRC32, LTBP2, LTF, LY6D, LY6E, LY96, LYPD1, MAGEA3, MAGED1, MARCO, ME1, MLPH, MMP7, MNDA, MPC2, MUC16, MUC5B, NAMPT, NDUFA3, NFASC, NFATC3, NKX3-1, NOTCH1, NPRL2,
NR4A2, NSD2, NT5DC2, NT5E, ODC1, PCOLCE2, PDE4A, PDZK1IP1, PENK, PGGHG, PHLDA1, PHLDA2, PI3, PKP1, PKP4, PLAUR, PLCB1, PNKP, PNMA2, POMZP3, PPP1R13B, PRAME, PRDX2, PRKD2, PROM1,
PSAT1, PTX3, PYCR1, QPRT, RBBP8, RBM38, RGS4, RRS1, S100A10, S100A11, S100A12, S100A14, S100A8, S100A9, SAMSN1, SCD, SCG5, SCGB2A1, SCGB2A2, SELENBP1, SERPINE2, SERTAD2, SFN, SFRP1, SFTPB,
SH2B3, SHB, SIX2, SLC12A8, SLC16A6, SLC1A5, SLC4A4, SLC67A1, SLPI, SLURP1, SMAGP, SMARCD3, SOX9, SPR, SRGN, SSH1, SST, SSX1, STC1, STC2, STEAP3, SUPV3L1, TACSTD2, TARBP1, TFPI2,
TGM2, THBS2, TIMP3, TM4SF1, TMEM131L, TMEM158, TMEM176B, TMEM267, TMPRSS3, TPM4, TRIM29, TTC3, UCK2, UGCG, VEGFC, VPREB1, VPS28, VPS72, VTCN1, WFDC2, XBP1
